# POLB

Organism: Homo sapiens
Source: Harmonizome dataset CM4AI KOLF21J CRISPRi Gene Perturbation Atlas
Set type: gene perturbation
Association: gene-gene perturbation associations by differential expression of gene A following perturbation of gene B
Measurement: gene expression by RNA-seq

polymerase (DNA directed), beta. The protein encoded by this gene is a DNA polymerase involved in base excision and repair, also called gap-filling DNA synthesis. The encoded protein, acting as a monomer, is normally found in the cytoplasm, but it translocates to the nucleus upon DNA damage. Several transcript variants of this gene exist, but the full-length nature of only one has been described to date. [provided by RefSeq, Sep 2011] (NCBI Entrez Gene Database, 5423)

Increased expression (265):
FPR3, MAGEA3, CELA3A, HES4, OR2B2, PEAR1, NRAP, CABS1, DSG3, PAX7, SLC15A5, GFAP, AKR1C2, CYP2E1, KBTBD13, GPR6, CCDC116, COL4A5, INHBA, PARP3, CHRND, AKR7L, SLC26A1, OR8A1, PPBP,
ASB12, OLFM4, CPB1, TTLL8, NPIPA8, BRICD5, TAS2R13, LGALS2, MYO1G, CLEC14A, RPEL1, CHRNB3, LOC105378220, SPNS2, LCN12, TUBB1, ADH1B, MYOM3, RFPL2, ANKRD34A, OR13D1, TRPV5, PCDH8, GNAT3, FSCN2,
MS4A15, CFAP53, SPATA31H1, PKD2L1, FOXN4, C20orf202, RSPH4A, UGT1A10, PROC, TMEM40, TTR, DOK7, MAGIX, CD70, FMO2, PNLIPRP1, PNMA6F, C17orf113, FAM246C, SMIM35, CFAP107, MEIOSIN, TMEM270, GSTT4, CBLIF,
GUCY1A1, H3-5, DYNLRB2, HTR3B, SLC9A2, PDE1B, TFEB, CIMIP2B, C1orf162, TMEM235, MAG, THPO, IRF7, DTHD1, FOXD1, C1QL2, SLC12A3, ZG16B, CCDC42, GDF9, LRRC71, HAL, FRK, TAS1R2, PTH,
VCX3A, C7orf57, CCR4, ISM2, CALHM3, LMOD2, PCDHGB2, PCDHGB7, MS4A7, IL19, ERMN, FCN1, ZMYND15, PRSS53, TOPAZ1, PPP1R14C, KLK11, MT1M, CHRM4, ZNF534, DEFB134, KLK7, NUPR1, ITGBL1, WFDC6,
HMGCS2, SLC52A1, KLF9, TIGD3, SPINK9, CTAGE4, AKNAD1, SLC6A12, APOC4, CLEC4G, HUS1B, BTNL3, SV2B, CERS3, FAM209A, ALDH3B2, ZC3H11D, PRSS38, LAMP3, ITGA8, STOML3, SERPINB5, MEIS2, VWC2L, ABI3,
PLA2G5, RBP4, TMEM184A, SRD5A2, TPH1, GALNTL5, WAS, PCDHGA12, CAMK1G, EPHB3, LGALS12, MMEL1, SLX1A, CD27, UBXN10, PTCRA, CD8A, CTSF, CD80, PENK, INSM1, LRRC31, TRIM7, OR13G1, TCN1,
TTC36, NR5A1, TMEM156, CLCNKB, ACTG2, NELL1, DARS1, ERMP1, ADCY7, LIPI, RPA2, CCZ1, RFC1, RANBP9, SEMA4B, PNRC1, LYST, TNFAIP6, MUC12, GRAMD4, ZNF98, RAB27B, VAMP5, RPL29, PYDC1,
NOL4L, DAGLB, SYNPO2, C4orf46, MAX, DAND5, CXCL14, DRD4, VXN, BCL2L15, HERPUD2, LSM14A, COL15A1, AQP4, BTN1A1, ARHGEF4, PHF24, PPP2R2D, GPX7, MAT2A, ZUP1, FOXK2, PSPC1, NUP205, RXYLT1,
TMEM243, RPL27A, TRMT5, WASF3, MYO3A, SLC30A8, NONO, TSTD2, PROS1, BIVM, PEA15, SLC25A38, CGREF1, KCNE3, IQSEC1, L3MBTL2, LRRIQ1, P2RY12, FSD1, ITGAE, APH1A, COL6A1, SPAG7, SLC17A5, GID8,
TMEM147, RPS18, SGSM2, RAC1, LMCD1, TESMIN, ATP5MF, ILKAP, NREP, EVA1C, PTPRJ, BEGAIN, VPS13B, ENOX2, PARP15

Decreased expression (129):
- HHAT (hedgehog acyltransferase)
- XIRP2 (xin actin binding repeat containing 2)
- LHCGR (luteinizing hormone/choriogonadotropin receptor)
- OR2A7 (olfactory receptor family 2 subfamily A member 7)
- AOAH (acyloxyacyl hydrolase)
- KCND1 (potassium voltage-gated channel subfamily D member 1)
- PARP4 (poly(ADP-ribose) polymerase family member 4)
- CLNK (cytokine dependent hematopoietic cell linker)
- CIITA (class II major histocompatibility complex transactivator)
- FBLN7 (fibulin 7)
- CSP2 (CS pseudogene 2)
- LDHC (lactate dehydrogenase C)
- CHRNA10 (cholinergic receptor nicotinic alpha 10 subunit)
- STAP1 (signal transducing adaptor family member 1)
- ALOX15B (arachidonate 15-lipoxygenase type B)
- TRPM1 (transient receptor potential cation channel subfamily M member 1)
- CDCP2 (CUB domain containing protein 2)
- NR4A2 (nuclear receptor subfamily 4 group A member 2)
- SCIN (scinderin)
- CHTF8 (chromosome transmission fidelity factor 8)
- LRRC56 (leucine rich repeat containing 56)
- TMEM100 (transmembrane protein 100)
- FYB2 (FYN binding protein 2)
- GGTA1 (glycoprotein alpha-galactosyltransferase 1 (inactive))
- PCDHGA9 (protocadherin gamma subfamily A, 9)
- FKBP6 (FKBP prolyl isomerase family member 6 (inactive))
- ENKUR (enkurin, TRPC channel interacting protein)
- ARHGAP15 (Rho GTPase activating protein 15)
- IAPP (islet amyloid polypeptide)
- TMIE (transmembrane inner ear)
- AGTR1 (angiotensin II receptor type 1)
- C1orf53 (chromosome 1 open reading frame 53)
- RIMBP2 (RIMS binding protein 2)
- C8orf48 (chromosome 8 open reading frame 48)
- NME5 (NME/NM23 family member 5)
- PROB1 (proline rich basic protein 1)
- PHOSPHO1 (phosphoethanolamine/phosphocholine phosphatase 1)
- MYADML2 (myeloid associated differentiation marker like 2)
- KLF4 (KLF transcription factor 4)
- LSMEM1 (leucine rich single-pass membrane protein 1)
- CFAP61 (cilia and flagella associated protein 61)
- VWF (von Willebrand factor)
- DMRT1 (doublesex and mab-3 related transcription factor 1)
- PSMB9 (proteasome 20S subunit beta 9)
- P2RX3 (purinergic receptor P2X 3)
- EPHA5 (EPH receptor A5)
- PCDHGB4 (protocadherin gamma subfamily B, 4)
- MAP1A (microtubule associated protein 1A)
- HLA-DMB (major histocompatibility complex, class II, DM beta)
- PCDH19 (protocadherin 19)
- PNCK (pregnancy up-regulated nonubiquitous CaM kinase)
- PLEKHD1 (pleckstrin homology and coiled-coil domain containing D1)
- APOL2 (apolipoprotein L2)
- SHOC1 (shortage in chiasmata 1)
- POLB (DNA polymerase beta)
- TRIAP1 (TP53 regulated inhibitor of apoptosis 1)
- CELSR3 (cadherin EGF LAG seven-pass G-type receptor 3)
- SPATA17 (spermatogenesis associated 17)
- CHN1 (chimerin 1)
- ZDHHC15 (zDHHC palmitoyltransferase 15)
- AS3MT (arsenite methyltransferase)
- RNF207 (ring finger protein 207)
- PPP1R9B (protein phosphatase 1 regulatory subunit 9B)
- ADAP2 (ArfGAP with dual PH domains 2)
- MAPRE3 (microtubule associated protein RP/EB family member 3)
- NAGK (N-acetylglucosamine kinase)
- HS3ST1 (heparan sulfate-glucosamine 3-sulfotransferase 1)
- MAML2 (mastermind like transcriptional coactivator 2)
- NOM1 (nucleolar protein with MIF4G domain 1)
- DCX (doublecortin)
- EFCAB11 (EF-hand calcium binding domain 11)
- PDE6G (phosphodiesterase 6G)
- ABCC6 (ATP binding cassette subfamily C member 6)
- ZNF283 (zinc finger protein 283)
- SSR2 (signal sequence receptor subunit 2)
- CLMB (calcimembrin)
- ANKRD45 (ankyrin repeat domain 45)
- ZNF570 (zinc finger protein 570)
- SDR42E2 (short chain dehydrogenase/reductase family 42E, member 2)
- NBPF10 (NBPF member 10)
- MYCBP2 (MYC binding protein 2)
- MEST (mesoderm specific transcript)
- LCAT (lecithin-cholesterol acyltransferase)
- ADH6 (alcohol dehydrogenase 6 (class V))
- SCN2A (sodium voltage-gated channel alpha subunit 2)
- TMPO (thymopoietin)
- CREB3L2 (cAMP responsive element binding protein 3 like 2)
- LAMA4 (laminin subunit alpha 4)
- DENND6B (DENN domain containing 6B)
- TYMP (thymidine phosphorylase)
- DNAH6 (dynein axonemal heavy chain 6)
- GXYLT1 (glucoside xylosyltransferase 1)
- WBP11 (WW domain binding protein 11)
- CHRNE (cholinergic receptor nicotinic epsilon subunit)
- RSPO4 (R-spondin 4)
- HSF2BP (heat shock transcription factor 2 binding protein)
- CWC25 (CWC25 spliceosome associated protein)
- CRIPTO3 (cripto, EGF-CFC family member 3)
- SSUH2 (ssu-2 homolog)
- ATG4A (autophagy related 4A cysteine peptidase)
- NME8 (NME/NM23 family member 8)
- PPIL4 (peptidylprolyl isomerase like 4)
- AFG2B (AAA ATPase AFG2B)
- MZF1 (myeloid zinc finger 1)
- EXPH5 (exophilin 5)
- NTF3 (neurotrophin 3)
- BBS10 (Bardet-Biedl syndrome 10)
- GALNT7 (polypeptide N-acetylgalactosaminyltransferase 7)
- RASSF8 (Ras association domain family member 8)
- PPP1R9A (protein phosphatase 1 regulatory subunit 9A)
- FNIP2 (folliculin interacting protein 2)
- GRIA3 (glutamate ionotropic receptor AMPA type subunit 3)
- CSNK1E (casein kinase 1 epsilon)
- CDX4 (caudal type homeobox 4)
- TGFBR1 (transforming growth factor beta receptor 1)
- SMU1 (SMU1 DNA replication regulator and spliceosomal factor)
- GRTP1 (growth hormone regulated TBC protein 1)
- MEF2D (myocyte enhancer factor 2D)
- ERCC1 (ERCC excision repair 1, endonuclease non-catalytic subunit)
- ARK2N (arkadia (RNF111) N-terminal like PKA signaling regulator 2N)
- OSCP1 (organic solute carrier partner 1)
- MMS19 (MMS19 cytosolic iron-sulfur assembly component)
- ARHGAP22 (Rho GTPase activating protein 22)
- AR (androgen receptor)
- SENP3 (SUMO specific peptidase 3)
- CEBPD (CCAAT enhancer binding protein delta)
- SNORC (secondary ossification center associated regulator of chondrocyte maturation)
- ATR (ATR checkpoint kinase)
- NDUFC1 (NADH:ubiquinone oxidoreductase subunit C1)
